# CRCGN015_MCF10A.WT.HP_24H:N23

Organism: Homo sapiens
Source: Harmonizome dataset Carcinogenome Chemical Perturbation Carcinogenicity Signatures
Set type: small molecule perturbation
Association: gene-small molecule perturbation associations by differential expression of gene following small molecule perturbation
Measurement: gene expression by L1000 assay

phenylephrine 33.93 um perturbation at 24 h in MCF10A.WT.HP (Carcinogenome)

Increased expression (48):
- MAMLD1 (mastermind like domain containing 1)
- MINDY1 (MINDY lysine 48 deubiquitinase 1)
- SNAP25 (synaptosome associated protein 25)
- KLHL21 (kelch like family member 21)
- TSEN2 (tRNA splicing endonuclease subunit 2)
- APBB2 (amyloid beta precursor protein binding family B member 2)
- MUC1 (mucin 1, cell surface associated)
- KDM5D (lysine demethylase 5D)
- PDIA5 (protein disulfide isomerase family A member 5)
- EIF1AY (eukaryotic translation initiation factor 1A Y-linked)
- GOLGA6L9 (golgin A6 family like 9)
- HSD17B11 (hydroxysteroid 17-beta dehydrogenase 11)
- NOVA1 (NOVA alternative splicing regulator 1)
- GABRA1 (gamma-aminobutyric acid type A receptor subunit alpha1)
- ITPKC (inositol-trisphosphate 3-kinase C)
- UTY (ubiquitously transcribed tetratricopeptide repeat containing, Y-linked)
- SESN1 (sestrin 1)
- TAGLN3 (transgelin 3)
- CTNNAL1 (catenin alpha like 1)
- TIMM22 (translocase of inner mitochondrial membrane 22)
- SATB1 (SATB homeobox 1)
- NSG2 (neuronal vesicle trafficking associated 2)
- ATP6V1G2 (ATPase H+ transporting V1 subunit G2)
- KLHDC8A (kelch domain containing 8A)
- RPS6KA1 (ribosomal protein S6 kinase A1)
- USP9Y (ubiquitin specific peptidase 9 Y-linked)
- CRYAB (crystallin alpha B)
- RPH3A (rabphilin 3A)
- CATSPER2 (cation channel sperm associated 2)
- RGS7 (regulator of G protein signaling 7)
- DDX3Y (DEAD-box helicase 3 Y-linked)
- ANKRD10 (ankyrin repeat domain 10)
- DDX10 (DEAD-box helicase 10)
- NOS1AP (nitric oxide synthase 1 adaptor protein)
- PCDHGA8 (protocadherin gamma subfamily A, 8)
- NOTCH2NLB (notch 2 N-terminal like B)
- DYNC2LI1 (dynein cytoplasmic 2 light intermediate chain 1)
- MYO9A (myosin IXA)
- ABHD18 (abhydrolase domain containing 18)
- KCNJ6 (potassium inwardly rectifying channel subfamily J member 6)
- ZNRF2 (zinc and ring finger 2)
- ABI3BP (ABI family member 3 binding protein)
- ANKRD36C (ankyrin repeat domain 36C)
- ARHGAP24 (Rho GTPase activating protein 24)
- TRPM3 (transient receptor potential cation channel subfamily M member 3)
- SCG3 (secretogranin III)
- PAFAH1B1 (platelet activating factor acetylhydrolase 1b regulatory subunit 1)
- PCDHGA10 (protocadherin gamma subfamily A, 10)

Decreased expression (26):
GDF15, THAP11, CCDC86, PCCB, PPP2R3C, G3BP1, LOC124905557, APIP, NAT10, MSN, ZFPM1, KDM5C, SCYL3, SAC3D1, RNF167, NUP62CL, ZRSR2, TRIM44, SMC1A, SDCBP, MOK, USP9X, COMMD9, GTPBP6, PFN1,
NUP93
